# FLYWCH2

Organism: Homo sapiens
Source: CM4AI KOLF21J CRISPRi Gene Perturbation Atlas, Harmonizome

Up-regulated genes (323):
AAMP, ABCB11, ABO, ACTL6B, ADAM18, ADH1A, ADH1C, AGPAT3, ALDH3B1, AMBP, AMY1A, ANGPTL5, ANGPTL8, ANKRD30B, ANKRD34A, ANKRD49, ANKRD53, ANXA13, AOX1, AREG, ARHGEF38, ARL4C, ARL5A, ARR3, ART1,
ATP13A5, ATP8B1, AUTS2, AWAT2, BCL2L10, BIRC7, BSX, BTC, C1orf141, C1orf162, C22orf42, C3, C4orf51, C9orf72, CADM1, CARD18, CARNS1, CASP4, CBLIF, CCL3, CCNYL1, CCR7, CD1C, CD300E, CD96,
CDH5, CEACAM20, CEMIP2, CEMP1, CERKL, CGB2, CHTF8, CKM, CLDN23, CLIC6, CMA1, COL4A2, COL8A1, COPB1, COPZ2, COXFA4L2, CPO, CSNK2A2IP, CXCR3, CXorf58, CYBB, CYP4B1, DACH2, DBX2, DHRS9,
DKK1, DLK1, DLX5, DLX6, DPH3, DPP10, DRD3, DSG3, DSPP, DYNLRB2, EGFR, ENC1, ENPP4, ENTPD6, EPB41L1, EPHA4, EPHA5, ERBB4, ERICH3, ERMN, FABP7, FAM185A, FAM3B, FBN2, FBXO15,
FGF10, FGF13, FGF6, FOXG1, FOXJ3, FOXR1, FSCN2, FST, FZD1, FZD5, GABBR1, GBP4, GCKR, GIPC3, GLI3, GLIS3, GLYAT, GNAT3, GNLY, GOLGA8K, GP1BA, GPC3, GPM6A, GPR35, GPR50,
GPR61, GPR62, GRAPL, GREB1L, GRIK2, GRM6, GRN, HAAO, HAMP, HAPLN1, HCRTR1, HDC, HEATR9, HESX1, HIC1, HJV, HMGA2, HSDL1, ID3, IFNE, IGFBP5, INPPL1, INTS12, IRX1, ITGB2,
ITGB7, KBTBD7, KCNA2, KCNN4, KLF11, KLF12, KLF7, KLHL25, KLHL27, KLK14, KPNA5, LDLRAD1, LEP, LHX9, LILRA6, LIX1, LMX1A, LOC124909439, LONRF3, LRRC37A3, LRRC4C, LTB4R2, LTBP1, LYZL1, MAGEA10,
MAPK10, MARCOL, MB, MCTP1, MDGA1, MECOM, MEST, METTL5, MFAP5, MGMT, MICA, MLN, MMP12, MPDZ, MPO, MPP4, MSLN, MSMP, MSX2, MUC15, MYH10, MYMK, MYOC, NCALD, NCKAP1L,
NFE2, NHLRC3, NXF3, OOSP1, OR2AJ1, OR2AT4, OR51A7, OR51B5, OR5BS1, OR6B1, OSTC, OTOF, P2RY13, P2RY6, PALLD, PAOX, PCDH17, PDE1C, PDE4B, PEG10, PKD2L1, PKDCC, PKIG, PLEKHG4B, PLEKHG7,
PLG, PLVAP, PNISR, PPCS, PPIB, PRDM6, PRKACB, PRP4K, PRR35, PRSS21, PRSS36, PRTG, PTCH1, QPCT, RAB44, RASGEF1B, RAX, RHOJ, RIMBP2, RNF152, ROM1, ROPN1L, RXFP1, RYBP, SALL1,
SEC14L3, SEMA6A, SERPINB11, SFTPA1, SH3TC1, SHOX, SIRPD, SIX3, SIX6, SLC20A1, SLC22A8, SLC2A5, SLC6A12, SMIM14, SOSTDC1, SOX11, SOX5, SPATA22, SPATA9, SPIC, SPRYD7, SRP54, SVIL, SYCE3, TAL1,
TAMALIN, TBC1D26, TBL1XR1, TDRD12, TDRD9, TEKT5, TEKTL1, TIMD4, TMEM181, TMEM212, TMEM232, TMEM47, TMEM88, TMIE, TMSB4X, TOMM20L, TP63, TRIM25, TSPOAP1, TSSK1B, TTC39C, TYR, UBQLNL, UPK1A, UTS2B,
VAX1, VN1R2, VWA7, WASHC3, WEE1, WEE2, WFDC1, WWOX, XPNPEP2, YAF2, ZC4H2, ZNF223, ZNF385B, ZNF471, ZNF492, ZNF503, ZNF541, ZNF565, ZNF622, ZNF664, ZNF728, ZNF862, ZSCAN5B
